Atosiban
Homo sapiens, Harmonizome dataset DeepCoverMOA Drug Mechanisms of Action

Link: https://pubchem.ncbi.nlm.nih.gov/compound/5311010
Set type: drug perturbation
Association: gene-small molecule associations by differential expression of gene following small molecule perturbation
Measurement: protein expression by mass spectrometry

High expression (99):
CCDC73, IER2, ZNF175, NR1D2, DIPK1B, ANKRD20A4P, HMCES, MINDY4, GREB1, C7, ZSWIM9, KMT2B, CDPF1, ERCC6, TAFAZZIN, SYDE1, DNAH6, EXO1, CAMK4, FAN1, HYLS1, SYTL3, PECR, APOE, RRM2,
MAPKBP1, TCEA2, TOX2, CDC25B, RGP1, BRD8, CTNNAL1, HELLS, TBP, LAMA5, CADPS, E2F8, IVNS1ABP, BRIP1, GEN1, ENC1, ZNF689, ARHGEF39, DMTF1, LPIN2, SNTB1, DES, ZNF496, ZNF320, ESCO2,
VPS37C, CCNF, CDCA7, COL11A1, TIMM8B, KIAA0586, CAPN6, OBI1, TP73, FAM53B, C5orf34, PLA2G6, KMT2C, CCDC43, PCLAF, ERVMER34-1, ZNF267, PARPBP, NDUFAF6, COBLL1, H3C1, DVL3, ALMS1, CDC25C, ARHGEF4,
ZNF91, RPL37, ENPP1, IFFO2, FBXO5, PTTG1, BCOR, METRN, BARD1, PEMT, SIK3, ASNSD1, PPP2R3A, SS18L1, NOVA1, BRCA2, RYK, PLIN2, DNA2, BCAM, E2F2, TPGS2, NFE2L1, CBX7

Low expression (100):
- NGFR (nerve growth factor receptor)
- CDKN1A (cyclin dependent kinase inhibitor 1A)
- CPEB2 (cytoplasmic polyadenylation element binding protein 2)
- PIP (prolactin induced protein)
- JAK3 (Janus kinase 3)
- CCDC158 (coiled-coil domain containing 158)
- CCND3 (cyclin D3)
- FTL (ferritin light chain)
- COL14A1 (collagen type XIV alpha 1 chain)
- TP53 (tumor protein p53)
- C18orf32 (chromosome 18 open reading frame 32)
- FOSB (FosB proto-oncogene, AP-1 transcription factor subunit)
- TSKU (tsukushi, small leucine rich proteoglycan)
- TNFRSF10B (TNF receptor superfamily member 10b)
- FAM219B (family with sequence similarity 219 member B)
- SLC67A1 (solute carrier family 67 member 1)
- CALU (calumenin)
- CES2 (carboxylesterase 2)
- FDFT1 (farnesyl-diphosphate farnesyltransferase 1)
- HID1 (HID1 domain containing)
- NDFIP1 (Nedd4 family interacting protein 1)
- PCBD2 (pterin-4 alpha-carbinolamine dehydratase 2)
- ZNF513 (zinc finger protein 513)
- ADIRF (adipogenesis regulatory factor)
- S100A6 (S100 calcium binding protein A6)
- HERPUD1 (homocysteine inducible ER protein with ubiquitin like domain 1)
- HIVEP1 (HIVEP zinc finger 1)
- GJB3 (gap junction protein beta 3)
- RABAC1 (Rab acceptor 1)
- TRIM7 (tripartite motif containing 7)
- ZFP37 (ZFP37 zinc finger protein)
- TINF2 (TERF1 interacting nuclear factor 2)
- CLCN2 (chloride voltage-gated channel 2)
- ZNF282 (zinc finger protein 282)
- CDK18 (cyclin dependent kinase 18)
- TBX3 (T-box transcription factor 3)
- H2AC18 (H2A clustered histone 18)
- INPP5J (inositol polyphosphate-5-phosphatase J)
- PRICKLE3 (prickle planar cell polarity protein 3)
- TMC4 (transmembrane channel like 4)
- CALHM2 (calcium homeostasis modulator family member 2)
- F5 (coagulation factor V)
- NEDD8 (NEDD8 ubiquitin like modifier)
- SESN1 (sestrin 1)
- ATE1 (arginyltransferase 1)
- QTGAL (queuosine-tRNA galactosyltransferase)
- SUCLG2 (succinate-CoA ligase GDP-forming subunit beta)
- CLCN6 (Cl-/H+ antiporter 6)
- UGDH (UDP-glucose 6-dehydrogenase)
- MCFD2 (multiple coagulation factor deficiency 2, ER cargo receptor complex subunit)
- EMP3 (epithelial membrane protein 3 (MAM blood group))
- MYDGF (myeloid derived growth factor)
- GDF15 (growth differentiation factor 15)
- NAV2 (neuron navigator 2)
- FTH1 (ferritin heavy chain 1)
- ENPP5 (ectonucleotide pyrophosphatase/phosphodiesterase family member 5)
- GLRX (glutaredoxin)
- ABHD2 (abhydrolase domain containing 2, acylglycerol lipase)
- TACSTD2 (tumor associated calcium signal transducer 2)
- PHKB (phosphorylase kinase regulatory subunit beta)
- BTBD7 (BTB domain containing 7)
- UROC1 (urocanate hydratase 1)
- PFKFB4 (6-phosphofructo-2-kinase/fructose-2,6-biphosphatase 4)
- GVINP1 (GTPase, very large interferon inducible pseudogene 1)
- TMEM183BP (transmembrane protein 183B, pseudogene)
- IGSF8 (immunoglobulin superfamily member 8)
- GPN2 (GPN-loop GTPase 2)
- TIMP1 (TIMP metallopeptidase inhibitor 1)
- DEDD (death effector domain containing)
- RNF185 (ring finger protein 185)
- YIPF1 (Yip1 domain family member 1)
- SH3BGRL2 (SH3 domain binding glutamate rich protein like 2)
- RCN1 (reticulocalbin 1)
- TDG (thymine DNA glycosylase)
- ACTB (actin beta)
- TMEM263 (transmembrane protein 263)
- PARD6G (par-6 family cell polarity regulator gamma)
- SSR1 (signal sequence receptor subunit 1)
- HSP90AA4P (heat shock protein 90 alpha family class A member 4, pseudogene)
- HIPK2 (homeodomain interacting protein kinase 2)
- SDHAF4 (succinate dehydrogenase complex assembly factor 4)
- CHST3 (carbohydrate sulfotransferase 3)
- ITGB1 (integrin subunit beta 1)
- FAT1 (FAT atypical cadherin 1)
- PDLIM3 (PDZ and LIM domain 3)
- PLEKHA3 (pleckstrin homology domain containing A3)
- TMEM40 (transmembrane protein 40)
- GPATCH3 (G-patch domain containing 3)
- SLC27A3 (solute carrier family 27 member 3)
- TM7SF2 (transmembrane 7 superfamily member 2)
- SYVN1 (synoviolin 1)
- KSR2 (kinase suppressor of ras 2)
- RAB30 (RAB30, member RAS oncogene family)
- TSPAN3 (tetraspanin 3)
- MYBPC1 (myosin binding protein C1)
- HSBP1 (heat shock factor binding protein 1)
- C1orf52 (chromosome 1 open reading frame 52)
- DENND3 (DENN domain containing 3)
- TREX1 (three prime repair exonuclease 1)
- NECTIN3 (nectin cell adhesion molecule 3)
